BRD-A32595718_CVF-CSC-7 BRD-A32595718_PC3_24.0_h_10.0_um
Homo sapiens, Harmonizome dataset LINCS L1000 CMAP Signatures of Differentially Expressed Genes for Small Molecules

Set type: small molecule perturbation
Association: gene-small molecule associations by differential expression of gene following small molecule perturbation
Measurement: gene expression by L1000 assay

Increased expression (142):
- NTRK2 (neurotrophic receptor tyrosine kinase 2)
- BMP2 (bone morphogenetic protein 2)
- SLC7A5 (solute carrier family 7 member 5)
- SAT1 (spermidine/spermine N1-acetyltransferase 1)
- HSPA6 (heat shock protein family A (Hsp70) member 6)
- HYOU1 (hypoxia up-regulated 1)
- MANF (mesencephalic astrocyte derived neurotrophic factor)
- SEL1L (SEL1L adaptor subunit of SYVN1 ubiquitin ligase)
- HSPA5 (heat shock protein family A (Hsp70) member 5)
- LARP6 (La ribonucleoprotein 6, translational regulator)
- SLC33A1 (solute carrier family 33 member 1)
- ATF3 (activating transcription factor 3)
- DDX10 (DEAD-box helicase 10)
- KCNK1 (potassium two pore domain channel subfamily K member 1)
- DNAJB9 (DnaJ heat shock protein family (Hsp40) member B9)
- IL6 (interleukin 6)
- CEBPG (CCAAT enhancer binding protein gamma)
- HMGCS1 (3-hydroxy-3-methylglutaryl-CoA synthase 1)
- RABAC1 (Rab acceptor 1)
- PI3 (peptidase inhibitor 3)
- NUCB2 (nucleobindin 2)
- MAP1LC3B (microtubule associated protein 1 light chain 3 beta)
- VEGFA (vascular endothelial growth factor A)
- GPM6B (glycoprotein M6B)
- LDLR (low density lipoprotein receptor)
- CBLB (Cbl proto-oncogene B)
- PPP1R15A (protein phosphatase 1 regulatory subunit 15A)
- GOLT1B (golgi transport 1B)
- YPEL5 (yippee like 5)
- MXI1 (MAX interactor 1, dimerization protein)
- DNAJB1 (DnaJ heat shock protein family (Hsp40) member B1)
- PAPSS2 (3'-phosphoadenosine 5'-phosphosulfate synthase 2)
- PLEKHA5 (pleckstrin homology domain containing A5)
- CDKN1A (cyclin dependent kinase inhibitor 1A)
- CCN2 (cellular communication network factor 2)
- KYNU (kynureninase)
- NMRK1 (nicotinamide riboside kinase 1)
- SLC6A14 (solute carrier family 6 member 14)
- TNIP1 (TNFAIP3 interacting protein 1)
- NNMT (nicotinamide N-methyltransferase)
- KRT14 (keratin 14)
- HSPA1A (heat shock protein family A (Hsp70) member 1A)
- NAMPT (nicotinamide phosphoribosyltransferase)
- GARS1 (glycyl-tRNA synthetase 1)
- SRGN (serglycin)
- GRB10 (growth factor receptor bound protein 10)
- SSR4 (signal sequence receptor subunit 4)
- PMAIP1 (phorbol-12-myristate-13-acetate-induced protein 1)
- TFE3 (transcription factor binding to IGHM enhancer 3)
- IER5 (immediate early response 5)
- GADD45B (growth arrest and DNA damage inducible beta)
- MSLN (mesothelin)
- FOXO4 (forkhead box O4)
- SLC3A2 (solute carrier family 3 member 2)
- PTN (pleiotrophin)
- CCL20 (C-C motif chemokine ligand 20)
- MAFF (MAF bZIP transcription factor F)
- GFPT1 (glutamine--fructose-6-phosphate transaminase 1)
- HSP90B1 (heat shock protein 90 beta family member 1)
- CCPG1 (cell cycle progression 1)
- NCF2 (neutrophil cytosolic factor 2)
- ZFP36 (ZFP36 zinc finger CCCH-type)
- MSMO1 (methylsterol monooxygenase 1)
- NEBL (nebulette)
- CXCL5 (C-X-C motif chemokine ligand 5)
- DUSP1 (dual specificity phosphatase 1)
- EDEM1 (ER degradation enhancing alpha-mannosidase like protein 1)
- LAMB3 (laminin subunit beta 3)
- DUSP5 (dual specificity phosphatase 5)
- FADS1 (fatty acid desaturase 1)
- HLA-E (major histocompatibility complex, class I, E)
- IRS2 (insulin receptor substrate 2)
- IFNGR1 (interferon gamma receptor 1)
- CLGN (calmegin)
- IFRD1 (interferon related developmental regulator 1)
- IFI27 (interferon alpha inducible protein 27)
- GADD45A (growth arrest and DNA damage inducible alpha)
- POLD4 (DNA polymerase delta 4, accessory subunit)
- NEU1 (neuraminidase 1)
- ARMCX3 (armadillo repeat containing X-linked 3)
- NIBAN1 (niban apoptosis regulator 1)
- PPIB (peptidylprolyl isomerase B)
- UGDH (UDP-glucose 6-dehydrogenase)
- HSPA13 (heat shock protein family A (Hsp70) member 13)
- SCNN1A (sodium channel epithelial 1 subunit alpha)
- CADM1 (cell adhesion molecule 1)
- OSER1 (oxidative stress responsive serine rich 1)
- TRIM29 (tripartite motif containing 29)
- 1060P11.3
- SARS1 (seryl-tRNA synthetase 1)
- BTG1 (BTG anti-proliferation factor 1)
- MZB1 (marginal zone B and B1 cell specific protein)
- WDR45 (WD repeat domain 45)
- MARS1 (methionyl-tRNA synthetase 1)
- PDGFA (platelet derived growth factor subunit A)
- SERINC3 (serine incorporator 3)
- ZNF165 (zinc finger protein 165)
- MAP1B (microtubule associated protein 1B)
- OPTN (optineurin)
- GLRX (glutaredoxin)
- HBEGF (heparin binding EGF like growth factor)
- AARS1 (alanyl-tRNA synthetase 1)
- ATF4 (activating transcription factor 4)
- DDIT3 (DNA damage inducible transcript 3)
- VGLL4 (vestigial like family member 4)
- ABHD4 (abhydrolase domain containing 4, N-acyl phospholipase B)
- DDIT4 (DNA damage inducible transcript 4)
- EGFR (epidermal growth factor receptor)
- RAPGEF2 (Rap guanine nucleotide exchange factor 2)
- OFD1 (OFD1 centriole and centriolar satellite protein)
- WIPI1 (WD repeat domain, phosphoinositide interacting 1)
- RIOK3 (RIO kinase 3)
- SLC7A11 (solute carrier family 7 member 11)
- SEC24A (SEC24 homolog A, COPII component)
- DNAJC3 (DnaJ heat shock protein family (Hsp40) member C3)
- INHBA (inhibin subunit beta A)
- SQSTM1 (sequestosome 1)
- ASNS (asparagine synthetase (glutamine-hydrolyzing))
- EIF2AK3 (eukaryotic translation initiation factor 2 alpha kinase 3)
- AKR1C1 (aldo-keto reductase family 1 member C1)
- IL1A (interleukin 1 alpha)
- S100P (S100 calcium binding protein P)
- JAG1 (jagged canonical Notch ligand 1)
- NPC1 (NPC intracellular cholesterol transporter 1)
- MIR22HG (MIR22 host gene)
- CARS1 (cysteinyl-tRNA synthetase 1)
- RAB9A (RAB9A, member RAS oncogene family)
- FNDC3B (fibronectin type III domain containing 3B)
- AREG (amphiregulin)
- EPAS1 (endothelial PAS domain protein 1)
- CXCL8 (C-X-C motif chemokine ligand 8)
- PTX3 (pentraxin 3)
- PDGFC (platelet derived growth factor C)
- TMEM41B (transmembrane protein 41B)
- WARS1 (tryptophanyl-tRNA synthetase 1)
- SLC39A14 (solute carrier family 39 member 14)
- ISG20 (interferon stimulated exonuclease gene 20)
- ARHGEF2 (Rho/Rac guanine nucleotide exchange factor 2)
- HERPUD1 (homocysteine inducible ER protein with ubiquitin like domain 1)
- CD55 (CD55 molecule (Cromer blood group))
- CHAC1 (ChaC glutathione specific gamma-glutamylcyclotransferase 1)
- LIMCH1 (LIM and calponin homology domains 1)

Decreased expression (95):
ADH1B, ADISSP, AK4, ARHGDIA, ASF1B, ATAD2, BIRC5, C7, CCNA2, CCNB2, CCND1, CCNF, CD320, CDC25A, CDCA3, CDCA8, CDK1, CENPA, CENPF, CENPU, CIT, CKS2, DHFR, DLGAP5, DTL,
EPN2, FABP5, FASN, FEN1, FOXM1, FUS, GAL, GINS1, GINS2, GPNMB, GSTM3, GTSE1, H2AX, H4C3, HJURP, HMGB2, HOXC6, HS3ST1, ICMT, KIF18B, KIF20A, KIF2C, KPNA2, LAMB1, LAPTM4B,
LIG1, LMNB1, MAD2L1, MCM10, MCM2, MCM3, MCM4, MCM5, MELK, MKI67, MYBL2, MYCBP, NCAPH, NREP, PBK, PCLAF, PCNA, PLK1, PPIF, PRC1, PTGS1, RAD54B, RFC3, RRM1, RRM2,
SKP2, SMC4, SRM, SRSF1, SRSF7, STMN1, SUV39H1, TACC3, TFAP2B, TFDP1, TK1, TMEM97, TMPO, TOP2A, TPX2, TRIP13, TUBB, TYMS, UBE2C, ZWINT
